Gene list: N-Nitrosodiethylamine-34 mg/kg in Saline-Rat-Kidney-5d
Species: Rattus norvegicus
Database: Enrichr library DrugMatrix
Set type: genes differentially expressed in rat or human cells and tissues after a compound
Resource: https://ntp.niehs.nih.gov/drugmatrix/

Up-regulated or higher (296):
Aadat, Acaa1b, Acaa2, Acadvl, Acyp1, Auh, Agxt2, Ak3, Akr1b1, Aldh6a1, Amacr, Amfr, Ankrd13c, Anxa1, Arf5, Arpc1a, Atp1b1, Atp5f1d, Atp5pb, Atp6v1c2, Atp6v1f, Bbs2, Bola1, Brd2, Bsg,
C1h11orf58, C1h11orf98, C1qc, C5h1orf210, Capg, Ccs, Cct2, Cd320, Cdc50a, Cdo1, Chmp5, Churc1, Ciao2a, Cisd1, Clcnka, Cnot8, Col18a1, Col4a5, Commd6, Cops9, Cox19, Cox7a2l, Cox7b, Cp, Cryab,
Crym, Csrp1, Cstb, Cth, Ctnnal1, Ctsh, Cubn, Cxcl12, Cyb5a, Dcn, Decr1, Defb1, Dnaja2, Dus1l, Echs1, Ehhadh, Eif3h, Eif4a1, Emc3, Emcn, Ephx1, Ephx2, Eps8, Esam, Fam20c,
Farsb, Fbxo9, Fhl2, Fmc1, Folr1, Fst, Fth1, Gadd45gip1, Gamt, Gchfr, Gclm, Glyatl2, Gnb1, Gnmt, Gnpnat1, Gpx8, Grhpr, Grpel1, Gsta2, Gsta3, Gstp1, H1f0, Hacl1, Hadhb, Hand1,
Hao2, Hcfc1r1, Herpud1, Hibadh, Higd2a, Hipk1, Hmgb1, Hnmt, Hnrnpk, Hoga1, Hpn, Hsd17b10, Hspa5, Hspa8, Hspe1, Iah1, Ibsp, Ifrd1, Igfbp3, Il33, Inmt, Irak2, Isyna1, Itm2c, Ivd,
Jade1, Kcna2, Kdelr1, Kdelr2, Kgd4, Klf15, Kmt2b, Krt7, Lage3, Lamtor2, LOC100910973, LOC103690178, LOC685548, Lrp1, Luc7l2, Lyz2, Mag, Map2k5, Mat2b, Mgmt, Mmrn2, Mpc1, Mrpl11, Mrpl16, Mrpl32,
Mrpl53, Mrpl9, Mrps14, Myh9, Nap1l1, Napa, Nat8f3, Ncbp1, Ndufa10l1, Ndufa3, Ndufb8, Ndufs2, Ndufv2, Nfe2l2, Nipsnap1, Nme2, Nptxr, Nsa2, Nudc, Nudt4, Nupr1, Oaf, Ostf1, P4hb, Pabir1,
Pah, Pbld1, Pck1, Pdcd6ip, Per1, Perp, Pfdn5, Pip4k2c, Pklr, Plaat3, Pnrc2, Pold4, Polr2g, Ppfia4, Ppp1ca, Ppp1cb, Ppp1r36, Ppp2cb, Prdx1, Prodh1, Prpsap2, Prss8, Psma2, Psma6, Psmb3,
Psmb7, Psmd6, Pth2r, Rap1gap, Rarres2, Rbis, Rhoc, Rida, Rims2, Rnf181, Rnls, Rpl10, Rpl12, Rpl13a, Rpl21, Rpl32, Rpl35a, Rpl39, Rps10, Rps17, Rps19, Rps20, Rps3a, Rps5, Rps6,
Rps7-ps20, Rpsa, S100a1, S100a16, S100a4, Sar1b, Scn1b, Scoc, Scp2, Selenbp1, Selenof, Selenow, Shisa5, Slc13a2, Slc22a12, Slc22a18, Slc25a10, Slc27a2, Slc6a18, Slc7a9, Slco4a1, Smad5, Smagp, Snn, Son,
Sparcl1, Spcs3, Sptbn2, Srsf5, Stmp1, Stt3b, Sub1, Suclg1, Sult1c2a, Tacr1, Taldo1, Tarbp2, Tbca, Tff3, Tgoln2, Timm10, Tle2, Tmbim6, Tmem205, Tmem223, Tmem50a, Tmlhe, Tmt1a, Tnfsf12, Tns1,
Tpt1, Trap1, Trappc6a, Tsc22d3, Tspan8, Txn1, Txnip, Uba2, Uba3, Ubl3, Ugp2, UGT1A6, Usp2, Usp40, Uxt, Vps29, Wfdc2, Ybx1, Yrdc, Zfp354a, Zfp746

Down-regulated or lower (304):
Abcf2, Abhd14b, Abhd17c, Acad8, Acsl4, Acsm2, Actl6a, Acy1, Adh1c, Adora3, Afg3l2, Ahcy, Akr1a1, Alas2, Alb, Anapc5, Anp32e, Anpep, Ap2m1, Apcs, Apoc1, Apoo, Arid2, Arl2bp, Arl8b,
Arpin, Atp5f1a, Atp5f1c, Atp5mc1, Atp5mc3, Atp5po, Atp6ap2, Atp6v1a, Atrnl1, Bckdhb, Bckdk, Bex3, Bkgd, Bmal1, Btbd2, Btf3, C13h1orf115, C17h6orf62-ps1, C18h18orf32, C1qbp, Calm3, Canx, Casr, Cbs, Ccdc47,
Ccni, Cd63, Cd74, Cdc42, Cdh1, Cfl1, Chst10, Cib1, Cisd3, Clp1, Cltc, Cmbl, Cnpy3, Coa5, Col6a3, Commd8, Copb2, Copg1, Cops2, Cox5a, Crat, Crtap, Cryz, Ctdsp1, Cul3,
Cxcl16, Cxxc5, Cycs, Cyp2e1, Dcxr, Ddc, Diaph1, Dio1, Dnajc15, Dnpep, Dpp4, Dpp7, Dstn, Dusp3, Dusp7, Dynlt3, Eef1b2, Eef2, Ehd1, Eif4g2, Emc10, Epcam, Ermp1, Esd, Espn,
Ethe1, Etnk1, Ezr, Faap24, Fads1, Fahd1, Fahd2a, Fbp1, Fbxo7, Fbxw5, Fh, Fhl1, Flna, Fmo1, G0s2, G6pc1, Gal, Galm, Galnt11, Gatm, Gc, Gclc, Ggh, Glb1, Glmp,
Glod5, Gnptg, Gpat4, Gpx3, Gstt3, Gucy1b2, Guk1, Haao, Hbs1l, Hexa, HIST1H4B, Hmga2, Hnrnpm, Hp, Hsbp1, Igsf11, Immt, Irf2bpl, Ivns1abp, Jagn1, Kank1, Kctd6, Kiaa1191, Kifc1, Lamp1,
Ldha, Ldhb, LOC302085, LOC690109, Lrp2, Lsm14a, Ltbp4, Lypla2, Manba, Marchf6, Mbd3, Mesd, Mfn2, Mgst1, Micos10, Mif, Mrfap1, Mrpl28, Mrps16, Mrps31, Mrps5, Mrps7, Msl2, Mtarc2, Ndel1,
Ndrg1, Ndufaf8, Ndufb5, Net1, Nit1, Nomo1, Npc2, Nrep, Ntmt1, Nudt14, Odc1, Osgin1, Papss1, Park7, Pgam1, Pgap6, Phb2, Pip4k2a, Pkig, Plac8, Plau, Plcg1, Plekhb2, Pnpla2, Pnrc1,
Popdc2, Ppp1r1a, Ppp2r1b, Ppp4r1, Prdx2, Prkar2a, Prodh2, Prph, Prxl2b, Psat1, Psme4, Psph, PTHR1, Ptpn11, Pttg1ip, Pyroxd2, Rab17, Rab29, Rbm39, Rbm8a, Rbp1, Rbpms2, Ren, Rfk, Rhcg,
Rho, Rhot1, Rmnd5a, Rnf10, Rnf5, Rpl6, Rps11, Rps15, Rraga, RT1-Da, Rtl8a, Sat2, Scnm1, Sdcbp, Sdf4, Sdhb, Selenop, Sephs2, Serp1, Sf3b2, Sgta, Skap2, Slc16a1, Slc17a5, Slc19a1,
Slc25a3, Slc25a30, Slc25a45, Slc29a3, Slc38a2, Slc3a1, Slc4a4, Slc6a8, Smpd1, Snx3, Snx5, Sorbs1, Sparc, Spp2, Sptbn1, Sptlc1, Stard7, Stat3, Stmn1, Sumo3, Swi5, Sypl1, Tagln2, Tbc1d14, Tcea3,
Thada, Tln1, Tmem134, Tmem167b, Tmem183a, Tmem218, Tmem51, Tollip, Trim35, Triobp, Tsen34, Tspan3, Tst, Tubb4b, Uap1l1, Umod, Uso1, Usp5, Vdac2, Wdfy1, Wdr1, Wdr13, Wdr83os, Wsb2, Ybx3,
Zc3h15-ps3, Zeb1, Zfp219, Zfp469
